NEU3
Homo sapiens, CM4AI KOLF21J CRISPRi Gene Perturbation Atlas, Harmonizome

Up-regulated genes (205):
ABCA9, ABCC9, ABRAXAS1, ADCY9, ADGRA2, AHCYL1, AK5, AKAP8L, ALDH3B1, AMDHD1, ANGPTL3, ANKRD30B, APC2, APOBEC4, AQP8, ARHGEF5, ASB16, ATOH1, ATP7B, BDKRB2, BHLHE23, BRSK1, BTK, C19orf47, C8orf48,
C9, CC2D2B, CCAR1, CCDC38, CCDC42, CCK, CDH6, CDIN1, CENPH, CEP135, CFTR, CHRNA1, CHTF8, CLCNKB, CLEC12A, CLEC16A, CLRN1, CMPK2, CREG2, CTSS, CXCL14, CXorf58, CYLC2, CYP2A13, DAP,
DDX43, DENND1B, DENND2C, DHFR, DLST, DMBX1, DNAH12, DND1, DTX1, EDAR, EPHB3, ERFE, ERVV-2, EXOC3L1, FAM131C, FAM161B, FAM209B, FAM240C, FCAR, FPR1, GABRA4, GAL3ST2, GBX1, GCM2, GDF10,
GJC2, GLUD2, GNAT1, GNRHR, GOLGA6L4, GPR26, GPR37L1, GPR4, GPRC5D, GRPEL2, GUCY2D, GYS2, H1-6, HBB, HCN3, HCRTR1, HGF, HHIPL1, HUS1B, IFIT1B, IGSF22, IL9R, IRX1, ITGB3, KCNA2,
KCNA3, KLK15, KRABD3, LRAT, LYPLA1, MAMSTR, MAP1A, MAP3K7CL, MASP1, MID2, MND1, MNX1, MORN5, MYH7B, MYOZ2, NELFB, NFKBIZ, NTMT2, NUDT18, NUP133, NUTM2G, OAS3, OCM, OGA, OLIG1,
OLIG2, OPN1SW, OPN5, OR52A1, OTOA, OVOL1, P2RY10, P2RY2, PCDHB12, PCDHB5, PCDHGA3, PIP, PRDM16, PRELID3B, PRG3, PROK1, PRSS22, PTGER3, PUS10, RAB36, RAMP1, RASGEF1B, RASSF10, RASSF9, RERGL,
RFX6, RGS13, RNF113B, RSPH9, SCRT2, SEPTIN7, SERPINA11, SERPINB5, SERPINE1, SH2D4B, SLC22A24, SLC22A25, SLC25A20, SLC39A5, SLC4A9, SLC51B, SLC52A1, SLC9C2, SPAG8, SPI1, SRPX2, SST, SSTR1, SUPT20HL2, SYNPO2L,
TAS1R1, TBC1D10C, TBC1D26, TDRD6, TFEB, TIMM10, TMEM151A, TMEM221, TMEM237, TMPRSS11A, TMPRSS5, TP63, TPPP3, TREML1, TRIM55, TRIM77, TTC29, TTLL1, UBE2L3, UBQLNL, UPK1B, VIM, VMO1, WDR76, ZBED6,
ZNF366, ZNF408, ZNF703, ZNF804A, ZNF841
